Organism: Rattus norvegicus
Source: Enrichr library DrugMatrix
Set type: genes differentially expressed in rat or human cells and tissues after a compound
Resource: https://ntp.niehs.nih.gov/drugmatrix/

Up-regulated or higher (317):
Srsf5 Igfbp5 Psme1 Psmb3 Npm1 Enc1 Smpd1 Jade1 Sdcbp Ldhb Fahd2a Ccng1 Eif4ebp1 Bag3 Nfib Rbm10 Prdx1 Pcolce Acox1 Got2 Plcg1 Prdx2 Fat1 Rpl6 Herpud1
Ccn3 Rpl32 Tagln Pdlim3 Ppp3r1 Cisd3 LOC120101643 Mfap5 Phb2 Ankrd10 Idh3g Ap2m1 Macroh2a1 Ifngr1 Sparcl1 Kdelr2 Fh Mrps30 Rps6 Lypla2 Eln Tmed7 Prkar1a Klc4 Shank3
Tmed9 Abcb6 Hspb8 Slc2a4 Itpa Tcp1 Ramp2 Dhrs7c Vdac2 Zfp36l1 Sub1 Ehd1 Actn2 Glul Tmem38a Cspg4 Plec Timm13 Tpm2 Col4a1 Pdk4 Tnfrsf12a Trak1 Lyve1 Cpt2
Cltc Csrp3 Rpl10 Tuba1b Pdlim1 Cdip1 Sparc Adamtsl4 Rps8 Uqcrc2 Mrpl18 Vim Gclm Psma6 Arl2bp Tmem50a Zeb1 Txnip Bzw2 Ndufb8 Wdr13 Ccdc141 Rraga Alad Rpl12
Myh11 Ucp2 RGD1561181 Pgp Mtarc2 Hbp1 Sorbs2 LOC100125365 Mmp14 Lamp1 Itgb1bp2 Rps17 Dlat Rps11 Rab11fip5 Dab2ip Cmc1 Paqr6 Dlc1 Babam2 Fez2 Htra1 Trir Cfl1 Cops4
Chchd3 Rps19 Mrpl17 Sult1a1 Adora3 Kat2b Glod5 Myh9 RGD1564906 Asb8 Col1a1 Slc6a8 Anp32e Pdk2 Xpo7 Ucp1 Ivns1abp Acad8 Alas2 Slc16a1 Obscn Arhgap21 Alpk3 Psma2 Casq2
Dcn Emc10 Acadl Dus1l Calm3 Slc25a3 Mlip Alas1 Nedd8 Adam15 Ola1 Ttn Scn1b Acads Ccdc80 Nme2 Fcgrt Dstn Cpt1b Mfn2 Dsp Gpx3 Ptgis Trim35 Sh3bgr
Slc4a3 Rrad Lrpprc Slain2 Cox5a Calm2 Exosc4 Cebpd Hprt1 Xirp1 Cog2 Sgta Cd63 Inha Akt1 Ndufb11 Mpst Pitpnb Pttg1ip C19h1orf198 Rps10 Fbxw5 Fgf9 Cyb5b Tfam
Hspa8 Lamb2 Gpc1 Zfp36l2 Gda Tarbp2 Adprhl1 Clns1a Ppp1cc Mcm3ap Mypn Ppp3ca Use1 Pnrc1 Tnfsf12 Ldb3 Tgfb3 Pccb Tspan12 Bola1 Rpsa Fhl1 Rxrg Lmcd1 Resf1
Rapgef5 Flna Cdv3l1 Coq7 Apoe Klf9 Jam2 Dgat2 Tpt1 Acta1 Anxa2 Sesn1 C1qb Dusp11 Bhlhe41 Pgam1 Ube2b Psmc1 Coq3 Psmb7 Cd36 Tob2 Sptbn1 Khdc4 Adamts1
Ctbs Tep1 Grpel1 Cacna2d1 Dennd5a Dync1li2 Eif2b4 Pdia3 Vegfb Pik3ip1 P4hb Ppp1cb Eif4g2 Sulf2 Snrpel1 C1qa Mdh2 Timm23 Mlycd Cox6a2 Casq1 Cryab Per1 Hnrnpm Gstp1
Cnn1 Abra Ndel1 Agrn Lmod2 Psmc5 Dnajc15 Mgp Fkbp1a C1h11orf58 Arid2 Npy Rack1 Ldhal1 Slc4a1ap Rnpep Slc25a4 Atp5po Sod1 Jtb Nfe2l1 Ppfibp1 C1qc Rps3a Akr1b1
Fam98a Angel2 Atp5pb Nek7 Clk4 Txn1 Pola2 Fam76a Cdc42 Cyp4b1 Cuta Tle5 Ephx2 Tie1 Pfkm Anxa1 Ldha

Down-regulated or lower (283):
Abca1, Acaa2, Agl, Auh, Ak3, Aldh6a1, Amfr, Apln, Apoo, Araf, Arl8b, Asic3, Atp1b1, Atp5f1a, Atp5f1c, Atp5f1d, Atp5mc1, Atp5mc2, Atp5mc3, Atp6v1c1, Baat, Bach1, Banf1, Bcap31, Bmal1,
Brd2, Btbd1, C1qbp, C20h6orf136, Ca14, Card19, Cavin1, Ccdc47, Ccnd2, Cd74, Cdk19, Cdkn1a, Chmp5, Chordc1, Chpt1, Chst10, Churc1, Ciao2b, Cidea, Cisd1, Ckm, Clic2, Clp1, Clpx, Clta,
Clu, Cops9, Cox17, Cox7a2l, Cox8b, Cs, Csde1, Cul3, Cxxc5, Cycs, Ddx6, Dnaaf9, Dnpep, Dram2, Dynll2, Echs1, Eef1b2, Eef1g, Eef2, Egln1, Ehd2, Ehd4, Eif4e2, Esd, Etfb,
Fabp4, Fam111a, Fam120a, Fam162a, Fech, Fhl2, Fitm1, Fth1, Fundc1, Fyttd1, G0s2, Gabarap, Gatad2b, Gja1, Gmpr, Gnat3, Gspt1, Guk1, Hadh, Hand1, Hbs1l, Hcfc1r1, Hhatl, Hibadh, Hk1,
Hmga2, Hopx, Hsbp1, Hspa5, Hspb6, Hspe1, Ibsp, Idh3a, Idi1, Immt, Irx4, Isg20l1, Kank1, Kansl2, Kcnk3, Kdelr1, Kgd4, Kiaa1191, Kmt2b, Krcc1, Lamb1, Lamtor2, Lcp1, Ldaf1, Lias,
Lix1l, LOC100910973, LOC312678, LOC685548, LOC690109, Lrrc4b, Lsm14a, Ltbp4, Maf1, Mag, Marchf6, Mcee, Mef2a, Mgat3, Micos10, Mpc1, Mrfap1, Mrpl11, Mrpl16, Mrpl3, Mrpl30, Mrpl41, Mrpl42, Mrpl45, Mrpl53,
Mrps12, Mrps14, Mrps24, Mrps28, Mrps35, Mrps5, Mrps7, Mtch2, Mtx2, Myadm, Mybpc3, Myl3, Mylk3, Napa, Ndufa3, Ndufa5, Ndufb10, Ndufb5, Ndufb7, Ndufs2, Ndufs6, Ndufv2, Nlgn2, Nop10, Nptn,
Nptxr, Ntm, Nudt3, Nudt4, Oxa1l, Pabir1, Pacc1, Pacsin2, Pacsin3, Pcbp1, Pde4dip, Pdk1, Pecr, Penk, Pkdcc, Pkig, Pklr, Pole4, Popdc1, Popdc2, Ppp1r14c, Ppp1r3c, Ppp2cb, Ppp4r3a, Prc1,
Prph, Psenen, Ptgfrn, Pth2r, Ptpn11, Pts, Pxdn, Pxmp2, Qki, Rab11a, Rab11b, Rab3a, Rab5if, Rai14, Ran, Rangrf, Rbm39, Rere, Retsat, Rhoc, Rhot1, Rnf114, Rpl23, RT1-Da, Rtl8a,
S100a16, Scoc, Sctr, Sdhb, Selenop, Septin2, Sert1, Sf3b2, Sgcb, Slc35f5, Slc38a2, Slc7a9, Smad5, Smap2, Sod2, Spink8, Stau2, Suclg1, Sypl1, Tacr1, Tceal8, Tfrc, Timm10, Timm17a, Timm21,
Timm8a1, Tjap1, Tmem147, Tmem14c, Tmem204, Tmem50b, Tnni3k, Tns1, Tomm20, Tomm22, Tpm1, Tpm4, Trappc2, Trim28, Trim72, Tsc22d4, Tsen34, Tspan3, Tubb4b, Txlnb, Ube2g1, Ubxn6, Ufl1, Ugp2, Uncx,
Uqcrh, Vegfa, Vps51, Vtn, Ybx1, Ybx3, Zc3h15-ps3, Zfand6

Gene list: Lidocaine-71 mg/kg in Water-Rat-Heart-1d
